Organism: Homo sapiens
Source: Enrichr library RNAseq Automatic GEO Signatures Human
Set type: genes differentially expressed between conditions of a GEO RNA-seq study

Up-regulated or higher (250):
ACLY, ACTB, ACTG1, ACTN1, ACTN4, ACTR3, AHNAK2, AKAP12, ALCAM, ANXA1, ANXA2, ANXA5, AP2B1, APP, ARF1, ARHGAP11A, ARHGAP21, ARL6IP1, ARMCX2, ARPC2, ATP1A1, B4GALT1, BASP1, BAZ1B, BCLAF1,
BOD1L1, BTBD3, BTF3, C1QBP, CALD1, CALM1, CALM2, CALR, CANX, CAP1, CAPZB, CAST, CAV1, CCPG1, CCT5, CD24, CD44, CD59, CDC42, CDKN2A, CENPF, CERS6, CFL1, CHCHD2, CHD3,
CLIC4, CLTA, CNBP, CNOT6L, COL3A1, COL4A1, COL4A2, COL5A1, CSDE1, CSRP1, CTNNA1, CTNNB1, CUL3, CUL4B, CYCS, CYP51A1, DAP, DDX21, DHCR24, DNAJA1, DPYSL3, DSTN, EBNA1BP2, EDIL3, EEF1A1,
EID1, EIF3C, EIF3E, EIF4H, EIF5A, ENO1, EPRS1, ERBIN, ETF1, ETS2, EZR, FAT1, FBLN1, FBN1, FDFT1, FKBP4, FLNA, FN1, FNDC3A, FSTL1, FTH1, FTL, GALNT1, GAPDH, GDI2,
GNAS, GOLGA4, GOLPH3, GSPT1, HDLBP, HIF1A, HMGB1, HMGCR, HMGCS1, HSP90AA1, HSP90AB1, HSP90B1, HSPD1, IL6ST, INSIG1, IQGAP1, ITGAV, ITGB1, ITPRIP, KCTD12, KDELR2, KIF5B, KRT17, LAMA4, LAMB1,
LAMP1, LDHA, LDHB, LITAF, LMAN1, LRRC59, MAP1B, MAPRE1, MCAM, MET, MORF4L1, MORF4L2, MSN, MTDH, MTRNR2L12, MYH9, MYL12A, MYL6, MYL9, MYO10, NACA, NIPBL, NOLC1, NONO, NPM1,
NPR3, NQO1, NR3C1, NRAS, NUCKS1, NUCLEOLIN, NUP50, OAZ1, OXCT1, P4HB, PALLD, PALM2AKAP2, PDE3A, PDIA3, PDK4, PLS3, PPIA, PPIB, PPP1CB, PPP2CA, PRDX1, PRUNE2, PSMC2, PTMA, PTP4A2,
PXDN, RDX, RHOA, RIMOC1, RLIM, RP11-641D5.1, RPL11, RPL14, RPL15, RPL26, RPL30, RPL6, RPL7, RPL8, RPS10, RPS6, RTN4, RTRAF, SCD, SDC2, SEMA3C, SEPTIN7, SERBP1, SF3B1, SKP1,
SLC25A5, SLC38A1, SPINK6, SPTBN1, SQLE, SRP14, ST13, STAG2, STRAP, STT3B, TAGLN2, TARS1, TAX1BP1, TCP1, TGFBI, THBS1, THRAP3, TIMP2, TKT, TLN1, TMSB10, TMSB4X, TPI1, TPM1, TPM2,
TPM3, TPM4, TUBA1B, TUBB, TWF1, TXN, UBB, UBC, UQCRH, VCP, VDAC1, VIM, WDR1, WNT5A, XRCC5, XRCC6, YBX1, YME1L1, YWHAE, YWHAG, YWHAQ, YWHAZ, ZBTB38, ZFHX3, ZFP91

Down-regulated or lower (250):
ABCC2, AC010970.2, ACTL10, ADAMTS1, ADCY9, AFG3L1P, AP000304.12, AP004289.1, ARHGAP30, ARID3A, ARRDC1, ASPSCR1, AUP1, B3GNT7, BMP5, BNIP3P25, BORCS8, BRD7P4, BRF1, BSN, C10orf95, C15orf40, C19orf48P, CACNA1D, CAD,
CCDC92B, CCNL1, CDC5L, CDK2, CFAP54, CH17-270A2.2, CLK3, COX7C, CSAD, CSKMT, CTB-60B18.10, CTC1, CUL9, DAG1, DBP, DDX39B, DGCR8, DKC1, DNAAF8, DNAI7, DNASE1, EIF4A1, EIF4A2, EML2, ENKD1,
EP400, EZH2, FANCA, FASTKD4, FGF23, FOXD2, FSD2, GABPB1, GABRE, GAREM2, GLRX5, GNL3, GPRC5A, GRAMD4P3, GRM6, GUCY2EP, H2AC11, H2AC13, H2AC25, H2AC6, H2AC8, H2BC15, H2BC26, H2BC8, H3C10,
H3C14, H3C15, H3C8, H4C16, H4C2, H4C5, H4C8, H4C9, HERC2P3, HES2, HINT3, HSPA8, ID1, ID3, IER2, JAM3, KDM2B, KLRC4-KLRK1, LCMT2, LMOD3, LRCH3, LRRC37A4P, LRRK1, LTO1, MAP1LC3B,
MFSD12, MICA, MIDN, MOCOS, MOV10, MRPS25, MT-CO1, MT-CO2, MT-CYB, MT-ND3, MT-ND6, MTCO2P12, MTND1P23, MYO19, MYT1L, NAV3, NCALD, NEUROD2, NFATC2IP, NOP53, NOP56, NPIPA8, NPM1P14, NSMF, NUTM2HP,
ODF2L, PCID2, PDCD11, PFAS, PHB2, PLCB2, PLEKHJ1, PLPPR3, PMS2P2, POLH, POLR2J3, PRDM12, PRDM15, PRRG3, PRSS12, PTCH2, RABGGTB, RACK1, RANBP1, RASEF, RBMX, RFC4, RGS16, RHOF, RIMKLB,
RMND5B, RNF207, RP1-34B20.21, RP11-101O6.2, RP11-47I22.4, RP11-480G7.2, RP11-488L18.4, RP11-677M14.6, RP13-1032I1.10, RPL10, RPL12P16, RPL13, RPL13A, RPL17, RPL18A, RPL21, RPL22L1, RPL23, RPL23A, RPL27A, RPL3, RPL32, RPL4, RPL5, RPL7A,
RPLP2, RPS11, RPS13, RPS18, RPS2, RPS20, RPS3A, RPS8, RPSA, RRM2, RUSC1, SBK1, SCYL3, SEMA4A, SERINC4, SFT2D3, SH3GLB2, SHF, SHISA9, SIAE, SINHCAFP3, SLC12A3, SLC25A29, SLC27A5, SLC35E3,
SLC4A1, SMARCD1, SMG1P2, SMUG1, SNHG32, SNHG33, SNX31, SPIRE2, SPPL2B, SRSF5, SSBP2, SUPT7L, TACR2, TAF1D, TAPBP, TBX3, TEX2, TGFBR3L, TIA1, TLE3, TMC5, TMEM107, TMEM138, TMEM214, TNPO2,
TPT1, TRAF4, TRMT5, TSPAN8, TTC14, TTC16, TTC19, TTI2, UNC5B, USP8, VMP1, WASH5P, WDPCP, WDR6, WFIKKN1, YIPF4, ZDHHC11, ZNF302, ZNF333, ZNF397, ZNF431, ZNF638, ZNF740, ZNG1C, ZNG1E

Gene set: Screen Isoginkgetin Blocks Elongation GSE86857 17
Study: GSE86857
